# Autoimmune diabetes common type genetic, PMC5651267 (Table1)

Organism: Homo sapiens
Source: Enrichr library Table Mining of CRISPR Studies
Set type: hits from tables of published CRISPR screens

Genes (59):
ACOXL ADAD1 AFF3 ATXN2 BACH2 C1QTNF6 CAMSAP2 CCR7 CCRL2 CD226 CD69 CENPW CLEC16A CLN3 COBL CTLA4 CTNNB1 CTRB1 CTSH DLK1 EFR3B ERBB3 FUT2 GAB3 GLIS3
GPR183 GSDMB HORMAD2 IFIH1 IKZF1 IKZF4 IL10 IL27 IL2RA IL7R INS ITGB7 LINC01179 LINC01550 MAPT NAA25 NRP1 PRKCQ PRKD2 PTPN2 PTPN22 RAB5B RAD51B RASGRP1 RNLS
SH2B3 SIRPG SKAP2 SOCS1 TAGAP TNFAIP3 TYK2 UBASH3A ZFP36L1

Study: PMC5651267
